# CPC015 NPC 24H-flavokawain b-10.0

Organism: Homo sapiens
Source: Enrichr library LINCS L1000 Chem Pert
Set type: genes differentially expressed after treatment with a drug or compound
Resource: https://clue.io/

Up-regulated or higher (30):
- AICDA (activation induced cytidine deaminase)
- EIF2B3 (eukaryotic translation initiation factor 2B subunit gamma)
- PDGFRL (platelet derived growth factor receptor like)
- VIPAS39 (VPS33B interacting protein, apical-basolateral polarity regulator, spe-39 homolog)
- CRB1 (crumbs cell polarity complex component 1)
- ADRA1A (adrenoceptor alpha 1A)
- APOA1 (apolipoprotein A1)
- NUBP2 (NUBP iron-sulfur cluster assembly factor 2, cytosolic)
- PTK2B (protein tyrosine kinase 2 beta)
- ESR1 (estrogen receptor 1)
- P4HA2 (prolyl 4-hydroxylase subunit alpha 2)
- GPRASP3 (G protein-coupled receptor associated sorting protein family member 3)
- WSB1 (WD repeat and SOCS box containing 1)
- PPIC (peptidylprolyl isomerase C)
- CAPZA2 (capping actin protein of muscle Z-line subunit alpha 2)
- GAPDH (glyceraldehyde-3-phosphate dehydrogenase)
- BEX4 (brain expressed X-linked 4)
- BBS4 (Bardet-Biedl syndrome 4)
- PLSCR2 (phospholipid scramblase 2)
- ATP6V0E1 (ATPase H+ transporting V0 subunit e1)
- PTPN13 (protein tyrosine phosphatase non-receptor type 13)
- BNC2 (basonuclin zinc finger protein 2)
- CAPN5 (calpain 5)
- DMAC2 (distal membrane arm assembly component 2)
- GTF2E2 (general transcription factor IIE subunit 2)
- CTF1 (cardiotrophin 1)
- IL16 (interleukin 16)
- ODR4 (odr-4 GPCR localization factor homolog)
- ASXL2 (ASXL transcriptional regulator 2)
- CDK1 (cyclin dependent kinase 1)

Down-regulated or lower (24):
ABR, ALG8, ALMS1, ASIC2, BCLAF1, CAPNS1, CENPS, DHRS2, DSCR4, EML3, FBXO11, FOLH1, GAS2L1, GM2A, KHDC4, LSR, NALF2, PPIL2, RUVBL1, TRPM3, ZNF148, ZNF821, ZNF83, ZNF862
